Perturbed factor: Cebpa (DataSet_11_019)
Species: Mus musculus
Database: KnockTF
Method: differential expression after knockdown or knockout of a transcription factor or cofactor; direction is not given

Most changed genes, in the source's order (500):
Prss34, Hba-a1, Ngp, S100a9, Camp, Ly6c1, Dgat2, Ear6, Gstm1, Hbb-b1, Akr1c18, Fcnb, Lcn2, S100a8, Lgals3, Hsd11b1, Ca2, Ly6a, Gfi1, Slpi, Prg2, Rnase12, Aqp1, Cebpe, F13a1,
B4galt6, Gfi1b, Ltb4r1, Hmgn3, Anxa3, Trem3, Hp, Ear4, Slc40a1, Dpp4, Mgst1, Phlda2, Mcpt8, Sla2, Cd52, Anxa1, Gapt, Vat1, Agps, Dmkn, Sema4a, Hvcn1, Cldn15, Abcb4, Stfa1,
Sorl1, Dstn, Prdx4, Mgst2, Gimap1, Ets1, Ear2, Usp18, Sort1, Epx, Slc38a5, Mreg, Arsb, Arl11, Plscr1, Lrg1, Flot2, Prg3, Lbp, Fcgr3, 1700020L24Rik, Ccno, Lmna, Chst13, Thbs1,
Slc14a1, Hdc, Dnmt3l, Ltf, Serpina3f, Gca, Scin, Ms4a3, Hemgn, Gpr160, Klf1, Aatk, Cd59a, Acss1, Prtn3, Lgals3bp, Samd14, Hsd17b1, Casz1, Vcam1, Abhd5, Chordc1, Cda, Rab27a, Klf5,
Atg12, Pfkfb4, Tmem176b, F2r, Capn5, Fcer1a, Tmed3, Gpc1, Mtap, Dnmt3b, G0s2, Tmem50b, Tcn2, Alas1, Golm1, Nras, Eeig1, Dok3, S100a11, Acot1, Mfge8, Tex2, Hgfac, App, Als2,
Papss2, Ppic, Mpp1, Tmem38b, Gmpr, Plek, Cd93, Spp1, Pygl, Serpina3b, St3gal6, Smap2, Epdr1, Rab3d, Olfml2b, Fkbp11, Ctsh, Col18a1, Gga2, Ccnd1, Ear3, Alad, Creld2, Lpxn, Prnp,
Sgk1, Mtus1, Serpinf1, Rhou, Vamp5, Nin, Mogat2, Chpt1, Ypel5, Cd177, Scamp4, Mpo, Mta3, Blvrb, Slc45a3, Xbp1, Tal1, Meis1, Dgkg, Pdlim1, Sgpp1, Plod3, Mettl9, Sdsl, Adss1,
Aldh4a1, Plxnd1, Sgms2, Nrp1, Ier3, Cstb, Rab32, Chd7, St3gal5, B3gnt8, Atf5, Snai3, Chchd10, Mcee, Tspan33, Sirpa, Prkcb, Cd74, Gadd45a, Ifngr1, Dok2, Hgf, Rgs1, Chst12, Nkg7,
Fcgr2b, Grm6, Gpx3, Med21, 1810055G02Rik, Tgm2, Pcyt1b, Slc24a3, Ormdl3, Snca, Ctdspl, Mpeg1, Actn1, Ctsg, Kcnn4, Gda, Cebpa, Rdh12, Ddit4, Map3k11, Egfl7, Gp9, Mmp14, Ctla2b, Tmem109,
Itga2b, Gjb3, Ltb, Nod1, Clec5a, Myl4, Dtx4, Csnk1e, Ralb, Gp5, Podxl, Neu1, F2rl2, Serpinb1a, Tgfbi, Axl, Pip4k2a, Idh1, Dusp1, Acsl1, Ethe1, H2-Q8, Lgals9, Srgn, Fndc3b,
Ms4a2, Prdx5, Atp8b4, Gch1, Celsr3, Myo1f, Pik3ap1, Gypa, Nedd9, Ceacam2, Lrp12, Serpina3g, Map3k3, Cd34, Nudt7, Mcfd2, Irak3, Fmnl2, Zfp36l1, Ifi47, Abcd1, Slc2a6, Hebp1, Il4, Ahrr,
Tex9, Bcl11a, Cd72, Acp3, Susd3, Lyz2, Lat2, Ccdc125, Grcc10, Sdcbp, Csrp3, Hdlbp, Pdia4, Angpt1, Rbms1, Tnfaip1, Mocos, Mrps26, Aldh3b1, Tnik, Atp6ap2, Anxa2, Glrx, Slc39a4, Cd53,
Smpdl3a, Dcakd, Tnfrsf26, Aqp9, Ppif, Dusp16, Abcd2, Rasgrp2, Gpr84, Acadsb, Tmem39a, Bak1, Frat2, Rbpms2, Rassf4, Sdf2l1, Rasa2, Cdkn1a, Bex6, Gyg1, Ctsb, Art4, Snap23, Acta2, Asb2,
Palm, Irf9, Ceacam1, Gimap6, Pafah1b3, Nfkbia, Slc22a4, Agpat2, Cdh1, H2-Ab1, Arhgef6, Casp1, Ly6e, Sell, Soat1, Sccpdh, Ypel3, Tm6sf1, Ptp4a3, Cd151, Ifitm3, Dolpp1, Cnn2, Map3k6, Cask,
Ikbke, Pacs2, Dhrs7, Tnf, Rfx2, Ca1, Phlda1, Zmynd11, Rhob, Smpdl3b, Cyp4f18, Cd200r3, Ipo4, Agtrap, Sesn1, Snx18, Aldh1a1, Esam, Cryl1, Nuak2, Rnd3, Xlr4a, Ppm1m, Triobp, Itgb2l,
Csf2ra, Zyx, Tank, Ankrd28, Atp13a2, Vezf1, Muc13, Tubb6, Rhag, Tnfrsf21, Xpc, Sh3tc1, Gria3, Ank, Phactr4, Sox4, F7, Gadd45g, Surf4, Slc66a3, Naip2, Slc43a1, 1700123O20Rik, Sh3kbp1, H2-Q6,
Tbc1d2, Tpm4, Arhgap6, Csf3r, Selplg, Pabpc4, Cnih4, Dnajc6, Tsc22d1, Bace1, Atp6v0b, Nipa1, Mboat1, Xdh, Bcas1, Fcgr4, Osbpl3, Gimap9, Hectd1, Rps6ka1, Tpcn1, Gna14, Uap1, Atrn, Cytip,
Heatr5a, Sh3glb1, Dyrk3, Slc2a3, Slc16a6, Ltc4s, Gpr34, Tmem53, Slc28a2, Ca13, Tnfrsf1b, Stab1, F2rl3, Gp1bb, Calr, Rbpms, Ssbp2, Ssbp3, Evi5, Tmc7, Aff1, Rsad1, Tlr4, Afap1l1, Necap2,
Rasa1, Icam1, Ebi3, Fut4, Itm2b, Cd27, Rab31, Cd63, Crk, Klhl6, Rbms2, Endod1, Gpr171, Sipa1l1, Dnajc30, Phtf2, Atp1b2, Nqo2, Mrpl52, Mcpt4, Kcnab2, Hs6st1, Irf2, Dapp1, Dhrs7b,
Ostm1, Epor, Nrgn, Tcf4, Serpinb2, Sema4b, Syngr2, Abcc4, Klhl7, Nfe2l2, Trip6, Ppp1r13b, Nxn, Tpst1, Dgat1, Slc1a4, Narf, Tcirg1, Spsb4, Nagpa, Rftn1, Plcl2, Ccl4, Marcksl1, Lrrc8d
